Organism: Homo sapiens
Source: Harmonizome dataset CMAP Signatures of Differentially Expressed Genes for Small Molecules
Set type: small molecule perturbation
Association: gene-small molecule associations by differential expression of gene following small molecule perturbation
Measurement: gene expression by microarray

Increased expression (99):
VEGFA, PVRIG, SCD, CHAC1, NDRG2, HMGCS1, PIP4K2B, SPTLC2, SFXN3, ITGB2, MED18, NUDT11, ZC3H12A, GGA2, FBXO11, PCOTH, SPDEF, LHX2, SNAP25, NXPH3, HLA-E, TMEM161A, SLC39A2, ST14, NPTX1,
ADAM20, TGM5, ARHGEF16, PEX10, PNPLA3, FUT2, LDLR, TRIM14, MIIP, ARR3, LY6G6C, NCKAP1L, INSIG1, AFF1, HMGA1, PIGZ, CISH, ITGB5, SLC10A1, EPX, MRPS12, SPART, TUT7, CERT1, MXD4,
AMT, EXOC7, MSMO1, IGF1, CD6, AFM, ASRGL1, CD22, ZCCHC4, TNIP1, ANAPC2, ZNF609, PDCD4, SLC66A1, MST1, CETN1, TMPRSS11D, RECQL5, CLN8, MMP25, BICD1, BICDL1, DCTN2, TLE2, MST1R,
LAMC2, WAS, BICRA, CACFD1, TCF3, ERN2, MAP3K14, TRPV5, NCR2, DRC4, LILRA2, P2RY6, TNFSF18, SOX21, TMEM63A, RRP1B, PALM, DLAT, ASCL1, RASIP1, GAD2, PHEX, FHL3, MYOZ3

Decreased expression (100):
- CYB5R3 (cytochrome b5 reductase 3)
- CLCN2 (chloride voltage-gated channel 2)
- CTLA4 (cytotoxic T-lymphocyte associated protein 4)
- CDCA8 (cell division cycle associated 8)
- MAB21L1 (mab-21 like 1)
- AKIP1 (A-kinase interacting protein 1)
- LZTS3 (leucine zipper tumor suppressor family member 3)
- KCNH4 (potassium voltage-gated channel subfamily H member 4)
- TTC4 (tetratricopeptide repeat domain 4)
- CST4 (cystatin S)
- PPP1R26 (protein phosphatase 1 regulatory subunit 26)
- PLXNB3 (plexin B3)
- RUSC1 (RUN and SH3 domain containing 1)
- PRKCZ (protein kinase C zeta)
- CD96 (CD96 molecule)
- PLA2G10 (phospholipase A2 group X)
- LAMA1 (laminin subunit alpha 1)
- PRAMEF11 (PRAME family member 11)
- PLGRKT (plasminogen receptor with a C-terminal lysine)
- DYRK4 (dual specificity tyrosine phosphorylation regulated kinase 4)
- OGFRL1 (opioid growth factor receptor like 1)
- GLRA2 (glycine receptor alpha 2)
- BDH1 (3-hydroxybutyrate dehydrogenase 1)
- IL15RA (interleukin 15 receptor subunit alpha)
- HMGB3P1 (high mobility group box 3 pseudogene 1)
- TTC27 (tetratricopeptide repeat domain 27)
- PFKFB4 (6-phosphofructo-2-kinase/fructose-2,6-biphosphatase 4)
- GAMT (guanidinoacetate N-methyltransferase)
- ASTE1 (asteroid structure-specific endonuclease 1)
- MSRB1 (methionine sulfoxide reductase B1)
- HSD3B2 (hydroxy-delta-5-steroid dehydrogenase, 3 beta- and steroid delta-isomerase 2)
- ALPK1 (alpha kinase 1)
- NOTCH4 (notch receptor 4)
- DGKD (diacylglycerol kinase delta)
- AIPL1 (AIP like 1 HSP90 co-chaperone)
- PLD3 (phospholipase D family member 3)
- HELLS (helicase, lymphoid specific)
- TP53BP1 (tumor protein p53 binding protein 1)
- PRPF3 (pre-mRNA processing factor 3)
- RPS6KB2 (ribosomal protein S6 kinase B2)
- SELL (selectin L)
- KIR3DS1 (killer cell immunoglobulin like receptor, three Ig domains and short cytoplasmic tail 1)
- CCDC7 (coiled-coil domain containing 7)
- CBY1 (chibby 1, beta catenin antagonist)
- TYK2 (tyrosine kinase 2)
- GUCA2A (guanylate cyclase activator 2A)
- RASAL1 (RAS protein activator like 1)
- EPHA4 (EPH receptor A4)
- PRPH2 (peripherin 2)
- TMPRSS6 (transmembrane serine protease 6)
- CDK20 (cyclin dependent kinase 20)
- RNF141 (ring finger protein 141)
- CCZ1 (CCZ1 vacuolar protein trafficking and biogenesis associated)
- CROCCP2 (CROCC pseudogene 2)
- BARD1 (BRCA1 associated RING domain 1)
- RGP1 (RGP1 partner of RAB6A GEF complex)
- SLC2A10 (solute carrier family 2 member 10)
- CLN6 (CLN6 transmembrane ER protein)
- UQCC1 (ubiquinol-cytochrome c reductase complex assembly factor 1)
- CDC37 (cell division cycle 37, HSP90 cochaperone)
- FSHB (follicle stimulating hormone subunit beta)
- NUBP2 (NUBP iron-sulfur cluster assembly factor 2, cytosolic)
- UBE2V2 (ubiquitin conjugating enzyme E2 V2)
- RAB3A (RAB3A, member RAS oncogene family)
- RNF220 (ring finger protein 220)
- GPA33 (glycoprotein A33)
- CRBN (cereblon)
- CPEB1 (cytoplasmic polyadenylation element binding protein 1)
- KIFC1 (kinesin family member C1)
- DHX38 (DEAH-box helicase 38)
- LMBR1L (limb development membrane protein 1 like)
- NELL2 (neural EGFL like 2)
- SHPK (sedoheptulokinase)
- MINDY3 (MINDY lysine 48 deubiquitinase 3)
- TRAPPC14 (trafficking protein particle complex subunit 14)
- C6 (complement C6)
- HPGDS (hematopoietic prostaglandin D synthase)
- PIEZO1 (piezo type mechanosensitive ion channel component 1 (Er blood group))
- PPIP5K2 (diphosphoinositol pentakisphosphate kinase 2)
- HPSE (heparanase)
- LRRTM2 (leucine rich repeat transmembrane neuronal 2)
- RTL10 (retrotransposon Gag like 10)
- KIF20B (kinesin family member 20B)
- PFAS (phosphoribosylformylglycinamidine synthase)
- ADAMTSL4 (ADAMTS like 4)
- MYBL2 (MYB proto-oncogene like 2)
- CLDN17 (claudin 17)
- TOMM22 (translocase of outer mitochondrial membrane 22)
- ECI1 (enoyl-CoA delta isomerase 1)
- SMYD5 (SMYD family member 5)
- CD83 (CD83 molecule)
- ZNF140 (zinc finger protein 140)
- LINC01558 (long intergenic non-protein coding RNA 1558)
- UBE2O (ubiquitin conjugating enzyme E2 O)
- MCM10 (minichromosome maintenance 10 replication initiation factor)
- PPRC1 (PPARG related coactivator 1)
- FLVCR2 (FLVCR choline and putative heme transporter 2)
- MT2A (metallothionein 2A)
- LMAN2L (lectin, mannose binding 2 like)
- LRRC20 (leucine rich repeat containing 20)

Gene list: fluphenazine-494
